BRD-K35026224
Homo sapiens, Harmonizome dataset LINCS L1000 CMAP Chemical Perturbation Consensus Signatures

Set type: small molecule perturbation
Association: gene-small molecule associations by differential expression of gene following small molecule perturbation
Measurement: gene expression by L1000 assay

Increased expression (166):
REXO4, LILRA1, HSD3B1, SEMA3F, FKBP8, DVL1, SYDE1, NAA80, CHST15, GNRH2, AMACR, DPP4, MLH3, MCAT, GAS2L1, CENPB, TUBGCP3, ADGRE1, FRS3, TAF6, MAZ, ETV4, ZDHHC8BP, APOBEC3A, ZNF544,
PNPO, TNFAIP2, USP25, GPR4, SHARPIN, AGRN, NEUROG1, AKT3, OSBPL10, HES1, ADGRE2, TTLL12, ONECUT2, TGFB1I1, MAPK4, SMAD6, OSBP2, THSD4, SULT1E1, LCT, TEAD4, HGH1, HCFC1R1, CD1D, EWSR1,
COL4A2, MSLN, PSORS1C1, USP3, SCO2, HEPH, TRMT61A, INO80B, CST2, LRIT1, ODAM, CAMK4, GJA5, HTR1D, SMAD3, SOCS2, GTF3A, FAAP100, CCR3, TAB1, ACBD4, MELTF, HOXB8, MYO3A, ABHD8,
IL15, ANTKMT, NECTIN1, MRPL28, CDKN2A, BTBD2, BCAT2, JMJD4, GPR39, PPP2R3B, CDC42EP1, SPOUT1, PDGFA, CAPRIN2, MAP4K5, CARD10, DDRGK1, DACH1, PPP4R1, THY1, ZBTB32, LILRP2, AGL, THOC6, QTRT1,
BABAM2, MYO9B, CASKIN2, SARS2, PKN1, PTPRG, PRR7, TSPAN4, SMR3B, CHRM3, JPH3, TTLL5, TRIM29, CPLANE1, CCAR2, PIN1P1, KLK3, TRIM10, HSPG2, GTSE1, CDC42BPA, POMGNT1, FGFBP1, PLXNB2, CHKB,
RAB11B, PPCDC, RAD23A, VPS51, NBN, ALMS1, RRP7A, BCL2L1, GIP, SRM, ADGB, SMYD5, CRLF2, PPP1R14B, ALPI, PFAS, FSTL1, BGN, CAMKK2, AICDA, RAB30, SLC25A6, CAVIN3, FBXO24, IRAK1,
AP5S1, ZNF692, CREB3L1, SH3BP4, CST1, MICALL1, PTPN9, AFDN-DT, NUP155, KCTD15, FST, ADAM19, TLE5, ADGRE3, POLR2E, RBFOX2

Decreased expression (144):
MSRA, LGMN, HIBCH, CA8, FOLR2, AQP1, F13A1, ITM2A, MS4A3, RAB27A, RNASE1, SELENOP, SLC17A5, PDIA4, ELANE, COQ10B, CLN8, SLC35A1, FGF9, ATP6V1B2, BEX1, PNP, RAB33A, CPM, CACYBP,
LYVE1, MGST3, SLC35B1, RGL1, GALNT12, SNIP1, DAB2, CTSG, PPP2R5A, MSX1, TIPARP, VSIG4, ZNF280A, ATP6V1H, CWC25, SS18L2, CPEB1, MRPL18, CXCL12, A2M, MPC1, C14orf132, STX18, CTR9, ECI2,
RNF114, MS4A4A, AHCYL1, FLRT1, RNFT1, SEMA6D, ACO1, TENT5A, HSPA4L, PSMB3, F3, DGKG, USP2, CD209, AHSA1, BTN2A2, SERP1, PLTP, S100B, ME1, ACKR1, SLC25A40, MFN1, HPGDS, PSMB1,
HHEX, SNX3, MAP2K6, SF3B5, PRKAB1, ARL2BP, PUM1, RAP1GAP, CYLC1, IL16, CHRDL1, RCAN1, SKAP2, ZNF222, NXF2, MAPRE1, GGNBP2, SH3GLB1, MPC2, BEX4, PLCXD1, AIFM1, ITM2C, STX12, MYLIP,
EIF1B, ENTPD7, MYCBP, PLD1, GORASP2, MAP1LC3B, CSN1S1, GSDMB, ECHDC3, PAMR1, ZNF75D, ZER1, SLC6A16, LRRC8B, SCAMP1, PLCH1, STX3, KCNE4, UAP1, MMP8, ADAM28, TCN1, DCTN5, TMCO1, PARL,
MBTPS1, GTF2B, WHR1, RNF125, NHERF1, SDHB, NDUFV2, CCND3, CNOT8, FMO1, TRAPPC6A, MCM2, NEU1, FCGRT, ATP6V1F, APOE, LAIR1, MAGT1, DNAJB4
